Organism: Homo sapiens
Source: Harmonizome dataset CM4AI KOLF21J CRISPRi Gene Perturbation Atlas
Set type: gene perturbation
Association: gene-gene perturbation associations by differential expression of gene A following perturbation of gene B
Measurement: gene expression by RNA-seq

Increased expression (257):
SDR16C5, FKBP6, TF, TRPM2, SLC4A1, DDX53, SLCO2B1, CRLF2, SIRPG, VCX3A, ZFP92, SIM1, LY6G5C, EGFLAM, TOMM20L, ZNF648, KLRK1, P2RY2, OR56B1, PNMA6F, FAM240C, ACKR1, SIM2, CD22, FNDC11,
DEUP1, PSORS1C1, DNAAF8, ITGA10, PCDHB12, FAM167A, PDILT, TIFAB, MAP1LC3C, FAM90A26, TMPRSS11D, PCOLCE, RPS13, OR2A2, MS4A6E, TMEM229A, GJA4, FAM3D, NANOS2, NEU4, ORAI2, KCNRG, C12orf71, UNC45B, LILRA6,
HCST, GMFG, TMEM71, OR2AJ1, ESRRA, XCL1, FOLR3, SSTR1, HORMAD2, RIMBP2, UMOD, F7, SLC25A41, WT1, GJB3, PDE7B, FETUB, SLC28A3, CFAP99, TMEM276-ZFTRAF1, PROP1, PIM1, HBG2, VN1R1, VN1R2,
ACER1, DUSP8, RD3, OTOR, STX11, ZC3H7B, GBP4, ATP5PB, LRTM3, PRR20G, LRRC8C-DT, CRIPTO3, CIMAP1D, MDFIC2, SMIM43, MEIOSIN, CLXN, CFAP65, SPRR2B, WDR64, ASB4, LECT2, C1QTNF9, APOBEC4, MIP,
MYH13, IL6, TACSTD2, TMEM233, ULBP1, BBS5, CCR7, TACR2, UTS2, CYC1, TAF15, DLK2, WDR93, BEST3, GDF7, PABPC1L2A, STARD6, SAMD11, RBM46, DAO, NUTM2F, NOX3, NRARP, FAM163A, BPIFB4,
CALHM2, TRADD, CYP4F22, HKDC1, C16orf78, CPA3, KCTD21, MAMDC4, TNR, RAD51AP2, ZMYND15, CEACAM16, DES, LRRC32, SPTBN5, TMEM132D, CNTF, RGS11, EDN3, CLDN34, EBLN1, CGB7, PCDHGA3, ART1, SPAST,
MOBP, DEFB135, SPTA1, ERVV-1, MEIS1, HPGDS, CXorf58, ZNF831, VMO1, RIIAD1, TCAP, GPR68, SCD5, IL1B, CYP26B1, SIAH3, SFRP5, UTS2R, LY96, TG, MORN5, PDCD1LG2, DEFA3, USP19, NLRP14,
CRH, TMEM184A, CD34, ISLR2, MAGEC3, NLRP3, OR14A2, PCDHGA12, AZU1, MMP13, MSANTD1, BTBD16, VEGFB, CLCF1, MEIKIN, PTK6, BFSP2, TAS2R19, MYO1G, AIPL1, FAM181B, TNFSF4, ABCA4, RXRG, ZPLD1,
NUTM2D, ACTR3C, PPEF2, CHAD, UBTD1, DEFB134, REEP6, TMEM69, HSD11B1, MFAP4, RNPEPL1, DYNC2H1, HYI, RAB2A, PCDHGA8, PYCR2, UROD, PGF, PRODH, NOS2, LSM7, TMEM218, STXBP2, ANKRD45, RPS10,
PCDHB16, C20orf144, CCDC8, SAMTOR, CD86, NPIPA6, BARX1, ENOPH1, SEPSECS, SOD1, C17orf78, GON7, PLEKHM1, NBPF11, VCPKMT, ZNRF1, UBAP2, PLAGL2, GFM2, GGT7, BSG, PER2, STON1, MRAP2, SEC61G,
PCDH11X, GNG10, SEMA3E, UQCRC2, LPAR4, ADGRA3, PSMA3

Decreased expression (111):
SYTL3, CRAT, CEBPD, PLLP, C19orf84, C2orf92, IL17D, CHD6, BMP2, MPP4, SLC22A9, CHRNA10, AGBL4, NR4A3, SGCG, ASCL3, FAF2, KCNK15, DHDH, FAM229A, TRA2A, H3C14, SMIM29, NFIX, UNC5CL,
SEMA4F, ACSL6, SH2B2, PRR18, C1QTNF1, NR1I2, VPS4A, ADGRE3, THAP10, PKP1, CSTL1, SAXO4, GABRD, ARR3, TBCCD1, NTN5, ANKFN1, MFSD6L, CEACAM19, C3orf49, KRABD2, ANKRD31, TBC1D28, KCNA2, TMEM86B,
TEX19, TBC1D12, SLC25A40, RBM14, ZNF350, CPNE3, FRAS1, NSD2, WDPCP, DDI2, CYP1B1, WDR19, PPP2R3C, PRRG1, ZNF177, IBTK, ELAPOR1, RNF34, LYSET, ADGRF3, TCEAL1, FGFR2, CIAO2A, ZXDB, SLC25A18,
ZFPM2, HACE1, CFAP298, ECT2, HSF1, LRRC75A, KCNG3, UQCRC1, PDGFD, LMBR1, HPS4, HYLS1, PHLPP2, SLC29A4, JMJD4, MTURN, TM7SF3, USP36, MTPAP, MYO18A, ATXN2, TTC23, SLC37A4, IDS, GLI2,
CDH1, ZXDC, MIER2, COL5A3, H2AC11, LDHA, PPP1R37, SCD, WDR27, PIK3R2, TACO1

Set: COX14
COX14 cytochrome c oxidase assembly factor. This gene encodes a small single-pass transmembrane protein that localizes to mitochondria. This protein may play a role in coordinating the early steps of cytochrome c oxidase (COX; also known as complex IV) subunit assembly and, in particular, the synthesis and assembly of the COX I subunit of the holoenzyme. Mutations in this gene have been associated with mitochondrial complex IV deficiency. Alternative splicing results in multiple transcript variants. [provided by RefSeq, Nov 2012] (NCBI Entrez Gene Database, 84987)
